Organism: Homo sapiens
Source: Harmonizome dataset LINCS L1000 CMAP CRISPR Knockout Consensus Signatures
Set type: gene perturbation
Association: gene-gene associations by differential expression of gene A following perturbation of gene B
Measurement: gene expression by L1000 assay

Increased expression (248):
MAP7, CHAC1, LTF, DNAJA3, CSTA, S100A8, MPO, S100A12, HBD, ARG1, RNF167, ZNF91, PLBD1, ALCAM, CLU, BANK1, TPD52L1, CXCL13, GJA1, PRG2, MICAL2, RAD23B, HMGCS1, RHOB, CPA3,
RNASE2, MLPH, TMEM158, PON3, MS4A1, FCER1A, SERPINE2, CXCL10, BTK, CITED2, ALDH2, SSBP2, WDR7, TARP, CRISP3, LTBP1, EIF1AY, ATP10D, YME1L1, S100A9, ERAP2, H2BC5, MGAM, MSMO1, GUSBP3,
CA2, BAZ2B, RAB38, MNDA, COL4A5, MS4A3, CLGN, PPP1R3C, CD36, GM2A, CEACAM8, NAV3, SLC17A3, IRAG2, GLIPR1, CCNB1IP1, KDM5D, TSPYL5, NCOA3, CCR2, BBOX1, NOTCH2, CST7, EREG, NPIPB3,
DNAJC12, GALNT1, PEA15, CXCL9, SOX9, UBE2L6, ELANE, CLCA2, RASGRP1, CXCL11, FGFR1, CHI3L1, KYNU, FCN1, CYBB, PAWR, AMIGO2, SLC15A2, BPI, WDR41, SPTSSA, FRY, SORT1, RIPOR2, FBXO11,
BCL2A1, DSE, CA12, TNFAIP2, ZNF586, FGR, ZSCAN31, PSMB9, LSP1, TRIB2, HBB, ATP8B4, G6PD, AQP9, AHSP, EAF2, IFI6, ACP3, H2BC12, IL18, TPSAB1, CST3, NIBAN1, PSAP, NOC3L,
VCAM1, PRPF4, NOX4, CCNG2, PSMF1, AOX1, GALNT14, SMG7, CFB, MYBL1, CSF2RB, AUTS2, PLXNB2, HERC6, CLEC4A, HSD11B1, TMEM106B, STK38, TFEC, GPR18, SOD2, ZNF117, REL, SERPINB2, CTSS,
GSTA1, HP, TNFSF10, GATA6, CAMP, EIF2AK3, PDGFC, ATXN10, ITGAM, CASP1, SELL, CTBP2, GCA, CYP4F3, NMU, FGL2, MNAT1, LRRC17, MYB, MMP9, IRF9, TNKS2, CWH43, LGALS2, DEPTOR,
PIP5K1A, SERPINB4, PSTPIP2, GPR65, SRD5A1, GALC, LYST, DEFA4, BIRC3, BNIP3, BMP4, NEUROD1, PHACTR2, PACSIN2, PREPL, GRN, STAT1, QDPR, TRIM38, CSRP3, CD86, ERI2, PXDC1, MYO5A, CD52,
HACD1, GSTA4, IDI1, AKR1B1, LY86, FBXL5, APMAP, DCLK1, NCF2, SLC38A2, FKBP1B, MSMB, KANK1, PAX5, F5, PLEKHF2, IDO1, FGGY, BLVRB, SLC25A46, MATCAP2, DNM1L, TBC1D9, CD19, XPNPEP1,
RNF146, MCOLN1, LYRM4, TRIM22, AAGAB, RRAGD, APOC1, P2RY13, SH3BGRL, RRAGA, RGS20, BCL11A, QPCT, LXN, SAMHD1, BEX3, PRKACB, ZFP36L1, PLAGL1, C6, ZNF85, PRTN3, GMPR

Decreased expression (249):
GNAS, PLLP, CXCL14, TIMM17B, SPINK1, FABP1, FCGBP, CD320, SDC2, MXRA5, OLFM1, LAMB1, LIMCH1, PCOLCE, LRP4, A2M, ID1, KRT20, PTCH1, F3, XPO7, MGP, MGLL, RBM34, PABPC3,
MAGEA3, SCNN1A, ARG2, PEG3, MPZL2, MSX1, SYNM, PLK1, EMP1, HEY1, MFAP5, DMD, MAOA, CD93, CEACAM7, ITIH5, DMBT1, PPARG, C3, LCP1, SEPTIN10, RNF128, IGFBP5, ITM2C, EPCAM,
RGS5, COL9A3, SLC16A5, MECOM, MOXD1, NDRG1, SLIT2, SERPINA1, LGALS4, CXADR, MAGEA12, BHLHE41, TXNIP, GOLGA8A, GPC3, CLIC5, THBS4, COL15A1, MAB21L2, NLGN4X, EDN3, PLAT, GNA11, TGFBR3, SELENOP,
TSPAN8, EFNA1, MTUS1, SMC1A, ETV5, INSR, MAGEA1, CEACAM5, HOMER1, IL17RB, LY6E, ETFB, CXCL8, AFP, ATP1B3, PLCB1, COLEC12, HSD17B2, TUBB2B, SPOCK2, TRPM4, PLPP2, MYBPC1, GAS1, MMP16,
FGF9, PTPRN2, MEN1, ATF3, MCAM, DHRS11, GPA33, ID3, ISLR, BGN, IL27RA, FERMT1, GABRE, CCN2, EIF2S3, SERPINF1, CASP2, SNAP25, APOH, CYBA, SPRY1, RTN2, EEF1A2, ASPH, AKAP8,
KIF13B, ALB, SNTB2, SGCG, C4BPA, AQP3, CDH1, GPX2, SCD5, HEG1, FKBP5, VIL1, LRRFIP1, GCNT3, COL3A1, OPHN1, PRRX1, SIRT3, ASPN, SORBS1, IRAK1, DYNLL1, MYH11, PTN, RAB25,
BCAS1, S100A4, TENM3, GLB1L2, RBBP4, UCP2, ITPR3, SATB2, CX3CL1, ADGRF5, MUC13, KLF6, RCAN1, CTDSPL, SPARC, NOLC1, ALDOA, CDH5, ELF3, CPT1A, CLDN5, PLEKHA1, ACSL5, PLS3, TCTN2,
TMPRSS4, VILL, TXN, PODXL, LAMA4, HAMP, PUDP, MEP1A, HNRNPL, SELENOW, SPRR3, MUC16, S100B, TCIM, N4BP2L2, PCDH17, TFF3, FBLN2, CFI, MXRA8, ETV4, GRP, CCL21, PLEKHB1, BCAT1,
KRT19, GRIA1, TFPI, APOD, TINAGL1, MIA, SLC26A2, ST6GAL1, MAFG, COL6A2, PURA, CHP1, PQBP1, NUTF2, PTP4A3, STT3A, IGF2BP3, PTGIS, ATP1A1, SIGIRR, SUCLG2, PPP1R1A, INAVA, STK24, RAMP1,
ANGPT2, SIGMAR1, MDK, SYBU, GUCA2A, SEMA5A, KRT18, SLC26A3, RGCC, RBMS1, JUND, ITGA6, KMT5A, DES, ZMYND8, JAKMIP2, ASAP1, AREG, PBX3, KIF1A, WWP1, PROM1, DDR2, THOC2

Set: FLT1
fms-related tyrosine kinase 1. This gene encodes a member of the vascular endothelial growth factor receptor (VEGFR) family. VEGFR family members are receptor tyrosine kinases (RTKs) which contain an extracellular ligand-binding region with seven immunoglobulin (Ig)-like domains, a transmembrane segment, and a tyrosine kinase (TK) domain within the cytoplasmic domain. This protein binds to VEGFR-A, VEGFR-B and placental growth factor and plays an important role in angiogenesis and vasculogenesis. Expression of this receptor is found in vascular endothelial cells, placental trophoblast cells and peripheral blood monocytes. Multiple transcript variants encoding different isoforms have been found for this gene. Isoforms include a full-length transmembrane receptor isoform and shortened, soluble isoforms. The soluble isoforms are associated with the onset of pre-eclampsia.[provided by RefSeq, May 2009] (NCBI Entrez Gene Database, 2321)
Link: https://ncbi.nlm.nih.gov/gene/2321
